# BD-73-TX58_0.01uM

Organism: Homo sapiens
Source: Harmonizome dataset NIBR DRUG-seq U2OS MoA Box Gene Expression Profiles
Set type: drug perturbation
Association: gene-drug perturbation associations by differential expression of gene following drug perturbation
Measurement: gene expression by RNA-seq

Dose=0.01uM, 5-Aminoquinolin-8-Ol, Apoptosis Inducers;Proteasome Inhibitors;NF-kappaB (NFKB) Activation Inhibitors targeting PSMB5, NFKB1, NFKB2, PSMA1, PSMA2, PSMA3, PSMA4, PSMA5, PSMA6, PSMA7, PSMB1, PSMB2, PSMB3, PSMB4, PSMB6, PSMB7, PSMB8, PSMB9, PSMB10, PSMC3, PSMC5, PSMD1, PSMD2, PSMD3, PSMD4, PSMD7, PSMD8, PSMD11, PSMD13, PSMB11, PSMA8 (Novartis, 416002)

Increased expression (3):
CXCL2, SNU13, BATF

Decreased expression (3):
- MYPOP (Myb related transcription factor, partner of profilin)
- UBXN11 (UBX domain protein 11)
- SPATA33 (spermatogenesis associated 33)

Link: https://pubchem.ncbi.nlm.nih.gov/compound/416002
